# MLST8

Organism: Homo sapiens
Source: Harmonizome dataset CM4AI KOLF21J CRISPRi Gene Perturbation Atlas
Set type: gene perturbation
Association: gene-gene perturbation associations by differential expression of gene A following perturbation of gene B
Measurement: gene expression by RNA-seq

MTOR associated protein, LST8 homolog (S. cerevisiae).  (NCBI Entrez Gene Database, 64223)

Increased expression (243):
ERAS CRB1 RAX RASSF10 AZGP1 DRICH1 OR2AG2 MBD3L3 RPLP2 ADH1A CA6 BSND SLC46A1 FOXL1 MEI4 HMGCLL1 RNF17 INHBC INHBB PDE6A RASL10A AKR7L QTRT1 ADAMTSL5 ADAMTSL2
BAAT ATOH8 MPL CLCN1 TMC2 CYP27B1 AIPL1 PODNL1 CHRNB3 RPH3A NMUR2 CRYGN MUC22 GUCY2F C9orf152 TMEM217 GLRA3 RLN3 OR6A2 TTLL2 DLL4 LRRIQ4 FOXJ1 GAD1 DDX43
ACKR5 PSPN HAO2 PTH1R PCDHGA9 C2orf72 GK5 MLN RSPH4A SLC1A2 CSGALNACT1 DEPP1 ATOSB EPCIP DUSP13B NOTCH2NLB DEFB109B SMIM31 MAJIN NFILZ CHCT1 CFAP157 CCDC187 OR1C1 ASB4
LY6K PGC TLR8 NHLRC4 UROC1 OR8D4 FAM78A CLDN9 VIT GDA RALGPS2 MIP HSPB6 ABCA9 LEKR1 KL LRRN4CL HNF1B TMEM119 GDF9 MTMR11 SPARCL1 MC1R ATP13A4 ANKRD62
CXCR6 UBE3C NOX1 HOGA1 CDHR5 ERICH6B WFDC8 TMEM207 TMEM204 UFSP1 TESPA1 DNAJB13 FOSB CMTM2 KRT15 CRYBB3 TBPL2 TMEM74B DUSP26 VAX2 IL17REL CPA3 TBXA2R CAGE1 UBXN10
NCR3 MYLK2 LGALS14 LY6G6D GLIPR1 KCNA7 MEIS2 OTP HNRNPA1 ZC3H12D ITGB3 IFITM5 IL40 DENND1C LRRK2 GTF2A1L SLC31A2 HK3 IL9R CEL SMPD1 SLC34A2 ASCL2 SPNS3 SLITRK6
NLRP6 PPP1R3G SYTL4 SLX1A TGM6 TICAM1 BIN2 NEUROD1 CD34 SOST TECTA TLDC2 DCST1 ELANE CLEC2A DNAJC22 ZFAT NFYA GIPR ZNF816 DPYSL4 EEIG2 PIP5K1B RPL13 RBBP7
GNAS PAIP2B CCDC97 ARHGAP30 ZNF792 TTC21B RPL30 UBXN7 DLG2 LAPTM4B RPS27 KLRD1 PMAIP1 ADIPOR2 PPFIBP1 PI4KB PCDH20 NR6A1 SLC39A10 NIPSNAP3B BTNL9 NOS3 DMAP1 TAGLN AADAT
BICDL2 EEF1E1 FSD1 RNPC3 MALRD1 RPS3 BMERB1 HECA SUPT3H SH3GLB1 GPC3 MGAT4C PARP8 ZNF217 HPS1 UNC45A RPS3A FBXO32 HNRNPDL CAMTA1 GRK5 AP1S2 CAMSAP2 RORA MATN3
CKAP2 ZNF211 LARP4B CDRT4 ADM MICOS13 BCAP29 KLHL3 PIEZO1 LZTFL1 PHETA2 CHGB ADM2 RUMY3 SLC16A10 PIN1 DNASE1 EEF1A1

Decreased expression (145):
OTOGL GADD45B KATNB1 BRME1 HSPA12B PROX1 ZFP28 TCL1A SEMA3F MTHFD2 MLST8 RPP14 TRIL SDC1 C17orf78 CDKL4 GPSM1 AKAP7 WSCD2 SLC7A6 CDK18 ALDH1A1 CDH6 H4C11 PROKR2
GMPR MISP3 URI1 ATP8B3 MVD TMCC1 TUBG2 DNMT3B SKIC2 EIF3E SLC10A4 SMC1B CARD14 EQTN TP53INP2 ZNF99 PI15 CSNK1D SLC26A8 AADACL3 CD300A PEX12 HCN3 ECEL1 MITF
SPDYE16 CD200R1 TLR2 TRIM17 S100A2 C5orf47 SHLD3 GPR68 AGAP2 ACSBG2 LY6G5C ENTPD2 FZD9 ZMYND15 SPATA32 ALDH3B1 CISH TREH FGF8 GCNT7 G6PC3 C11orf42 HIGD1B CCDC170 SYT15B
SEZ6 MAOB LOXHD1 IDNK YY2 CRYGS SLC7A10 TUBGCP6 IER5 RXRB SPTSSA KIRREL1 GATM GZF1 FXYD7 MALT1 CENATAC MCOLN3 PSMC3IP RASSF5 PLXNA4 PTCHD1 GOLGA2 CA2 ZNF236
MARCHF11 PIGH PHLDA3 IMP3 RAB7A DNAL4 CDYL2 RDH11 GSKIP ZNF470 PHF20 CISD3 SEC61B PRRC1 RHOU BBS9 RSU1 RYBP PHACTR1 SPN C1QTNF7 EED NOCT PPP2CA ERGIC2
BBS10 ICE1 ARSJ MAML1 BST2 GPT2 BTBD10 NUDC STIMATE ARHGEF6 LIMCH1 PTAFR AMD1 LIG3 INPP5K TCF20 PDHX EPHB1 RIOK3 ZNRD2
